CPC006 SNGM 6H-importazole-60.0
Homo sapiens, Enrichr library LINCS L1000 Chem Pert

Set type: genes differentially expressed after treatment with a drug or compound
Resource: https://clue.io/

Up-regulated or higher (61):
- INHBE (inhibin subunit beta E)
- PRCP (prolylcarboxypeptidase)
- ITGB3 (integrin subunit beta 3)
- NRXN2 (neurexin 2)
- C11orf71 (chromosome 11 open reading frame 71)
- FLT1 (fms related receptor tyrosine kinase 1)
- DDB2 (damage specific DNA binding protein 2)
- FAM168A (family with sequence similarity 168 member A)
- NOS2 (nitric oxide synthase 2)
- IL16 (interleukin 16)
- RAB15 (RAB15, member RAS oncogene family)
- CACNA1D (calcium voltage-gated channel subunit alpha1 D)
- GLRA2 (glycine receptor alpha 2)
- NR2F6 (nuclear receptor subfamily 2 group F member 6)
- HUS1 (HUS1 checkpoint clamp component)
- ATP6V0E1 (ATPase H+ transporting V0 subunit e1)
- NPRL3 (NPR3 like, GATOR1 complex subunit)
- APEH (acylaminoacyl-peptide hydrolase)
- VIPAS39 (VPS33B interacting protein, apical-basolateral polarity regulator, spe-39 homolog)
- ITPK1 (inositol-tetrakisphosphate 1-kinase)
- TUBB6 (tubulin beta 6 class V)
- ASB4 (ankyrin repeat and SOCS box containing 4)
- NR4A2 (nuclear receptor subfamily 4 group A member 2)
- PMP22 (peripheral myelin protein 22)
- ODAD2 (outer dynein arm docking complex subunit 2)
- EPS8 (EGFR pathway substrate 8, signaling adaptor)
- MAP2K6 (mitogen-activated protein kinase kinase 6)
- ART3 (ADP-ribosyltransferase 3 (inactive))
- LAMB4 (laminin subunit beta 4)
- CEP68 (centrosomal protein 68)
- HOXA5 (homeobox A5)
- E2F1 (E2F transcription factor 1)
- ABI2 (abl interactor 2)
- BRCA2 (BRCA2 DNA repair associated)
- KAZN (kazrin, periplakin interacting protein)
- EPB41L1 (erythrocyte membrane protein band 4.1 like 1)
- AP2S1 (adaptor related protein complex 2 subunit sigma 1)
- UBQLN2 (ubiquilin 2)
- ADCY2 (adenylate cyclase 2)
- ATRX (ATRX chromatin remodeler)
- ICAM3 (intercellular adhesion molecule 3)
- MYOZ1 (myozenin 1)
- NRSN2 (neurensin 2)
- HUNK (hormonally up-regulated Neu-associated kinase)
- UBE2C (ubiquitin conjugating enzyme E2 C)
- PTMA (prothymosin alpha)
- ASAP3 (ArfGAP with SH3 domain, ankyrin repeat and PH domain 3)
- DR1 (down-regulator of transcription 1)
- SLC27A3 (solute carrier family 27 member 3)
- NPBWR2 (neuropeptides B and W receptor 2)
- PYY (peptide YY)
- MMP1 (matrix metallopeptidase 1)
- HEMK1 (HemK methyltransferase 1, mitochondrial release factors N(5)-glutamine)
- PNLIPRP2 (pancreatic lipase related protein 2 (gene/pseudogene))
- FAM120A (family with sequence similarity 120 member A)
- PREPL (prolyl endopeptidase like)
- HERC6 (HECT and RLD domain containing E3 ubiquitin protein ligase family member 6)
- TMT1A (thiol methyltransferase 1A)
- SLC25A46 (solute carrier family 25 member 46)
- KIF5B (kinesin family member 5B)
- DDX31 (DEAD-box helicase 31)

Down-regulated or lower (84):
- CLUL1 (clusterin like 1)
- CDK5R1 (cyclin dependent kinase 5 regulatory subunit 1)
- ANXA7 (annexin A7)
- KAT6A (lysine acetyltransferase 6A)
- LRFN4 (leucine rich repeat and fibronectin type III domain containing 4)
- CYB5B (cytochrome b5 type B)
- LSR (lipolysis stimulated lipoprotein receptor)
- OTUB1 (OTU deubiquitinase, ubiquitin aldehyde binding 1)
- CES3 (carboxylesterase 3)
- PKLR (pyruvate kinase L/R)
- ZC3H7B (zinc finger CCCH-type containing 7B)
- WASHC3 (WASH complex subunit 3)
- BEND5 (BEN domain containing 5)
- NELFB (negative elongation factor complex member B)
- FADS3 (fatty acid desaturase 3)
- MYO10 (myosin X)
- KDSR (3-ketodihydrosphingosine reductase)
- LAMB4 (laminin subunit beta 4)
- EIF2B3 (eukaryotic translation initiation factor 2B subunit gamma)
- ADSL (adenylosuccinate lyase)
- DAXX (death domain associated protein)
- NUS1P3 (NUS1 pseudogene 3)
- COASY (Coenzyme A synthase)
- EPHX2 (epoxide hydrolase 2)
- BAHCC1 (BAH domain and coiled-coil containing 1)
- IPO13 (importin 13)
- ARHGAP33 (Rho GTPase activating protein 33)
- ENDOU (endonuclease, poly(U) specific)
- GSTZ1 (glutathione S-transferase zeta 1)
- KLHL21 (kelch like family member 21)
- CNIH1 (cornichon family member 1)
- ST6GAL1 (ST6 beta-galactoside alpha-2,6-sialyltransferase 1)
- PATZ1 (POZ/BTB and AT hook containing zinc finger 1)
- BBIP1 (BBSome interacting protein 1)
- B4GALT7 (beta-1,4-galactosyltransferase 7)
- RECK (reversion inducing cysteine rich protein with kazal motifs)
- MIIP (migration and invasion inhibitory protein)
- KANSL1L (KAT8 regulatory NSL complex subunit 1 like)
- BAIAP3 (BAI1 associated protein 3)
- RUVBL1 (RuvB like AAA ATPase 1)
- LRP3 (LDL receptor related protein 3)
- GH1 (growth hormone 1)
- ATP5PO (ATP synthase peripheral stalk subunit OSCP)
- SUGCT (succinyl-CoA:glutarate-CoA transferase)
- IER3 (immediate early response 3)
- TBR1 (T-box brain transcription factor 1)
- CD58 (CD58 molecule)
- CD8B (CD8 subunit beta)
- CALML4 (calmodulin like 4)
- EGR1 (early growth response 1)
- HBB (hemoglobin subunit beta)
- CCND1 (cyclin D1)
- TP53BP1 (tumor protein p53 binding protein 1)
- ATG2A (autophagy related 2A)
- ADM (adrenomedullin)
- DDX3X (DEAD-box helicase 3 X-linked)
- CLEC7A (C-type lectin domain containing 7A)
- DRAM1 (DNA damage regulated autophagy modulator 1)
- ZNF821 (zinc finger protein 821)
- FEZ2 (fasciculation and elongation protein zeta 2)
- GABRR2 (gamma-aminobutyric acid type A receptor subunit rho2)
- ZNF586 (zinc finger protein 586)
- NR2E3 (nuclear receptor subfamily 2 group E member 3)
- MBOAT7 (membrane bound acylglycerophosphatidylinositol O-acyltransferase MBOAT7)
- EXOSC4 (exosome component 4)
- GTF2H2B (general transcription factor IIH subunit 2B (pseudogene))
- ZNF83 (zinc finger protein 83)
- BTN3A3 (butyrophilin subfamily 3 member A3)
- CLN3 (CLN3 lysosomal/endosomal transmembrane protein, battenin)
- LRRC15 (leucine rich repeat containing 15)
- CPNE6 (copine 6)
- GAS7 (growth arrest specific 7)
- MAPKAPK2 (MAPK activated protein kinase 2)
- SPAG7 (sperm associated antigen 7)
- NTRK2 (neurotrophic receptor tyrosine kinase 2)
- CAPG (capping actin protein, gelsolin like)
- BCR (BCR activator of RhoGEF and GTPase)
- CSGALNACT2 (chondroitin sulfate N-acetylgalactosaminyltransferase 2)
- EXTL1 (exostosin like glycosyltransferase 1)
- DGCR6L (DiGeorge syndrome critical region gene 6 like)
- DNAH6 (dynein axonemal heavy chain 6)
- CDC23 (cell division cycle 23)
- EIF5A (eukaryotic translation initiation factor 5A)
- PPARG (peroxisome proliferator activated receptor gamma)
